Organism: Homo sapiens
Source: Enrichr library LINCS L1000 Chem Pert Consensus Sigs
Set type: genes differentially expressed after treatment with a drug or compound
Resource: https://maayanlab.cloud/sigcom-lincs/#/Download

Up-regulated or higher (245):
ABHD6, ABITRAM, ACSL5, ACTA2, ADD3, ADH5, ADK, AFP, AK1, AK4, ANP32E, AOC1, AP1S2, ARL4D, ARRB2, ASNS, AUTS2, AZIN1, BAG2, BAMBI, BEX1, BRINP1, CA2, CAMP, CAPG,
CCDC85B, CCK, CCNA2, CD3E, CD82, CD83, CDC20, CDC37L1, CDCA4, CEACAM6, CFAP298, CHAC1, CKAP4, CKB, CNN1, CORO2B, CRELD2, CTSB, CTSG, CXCL8, CYBA, DAZAP2, DDIT4, DEFB1, DIPK1A,
DKK1, DLGAP5, DLK1, DLX5, DNAJC10, DNAJC9, DNMT3B, DSCC1, EDEM3, EDF1, EIF2S2, EIF2S3, EIF5, EIF5A, EMX2, ENC1, ENDOD1, ENDOG, EPCAM, EREG, EYA2, F3, FAM107A, FAM171A1, FCN1,
FERMT1, FKBP14, FOXG1, FOXJ1, G0S2, GABRP, GALNT1, GALNT3, GAP43, GFAP, GINS1, GINS2, GJA1, GNAS, GNG4, GOT1, GPM6B, HACD1, HAS2, HAT1, HBD, HIGD1A, HOMER1, HPCA, HSPA8,
ID1, ID3, IDH2, IFITM1, IFRD2, IGLL1, IL1A, ITGA6, ITGB3BP, JAG1, JUN, KLF10, KRT19, LAMC2, LAPTM4B, LCN2, LEFTY1, LGR5, LMO4, LRRN3, LTF, LY6H, MAPK14, MDK, MGAM,
MMD, MMP8, MRPL23, MRPS12, MRPS16, MYBL2, NAV3, NCBP2, NDN, NPY, NQO1, NRGN, NT5E, NUDT11, OAT, OAZ1, OLFML3, P4HA1, PAICS, PAMR1, PAPPA, PDGFRA, PDP1, PEG3, PFN2,
PHLDA1, PIN1, PKM, PLAUR, PLBD1, PLCXD1, PLLP, PNMA2, PNO1, POLE3, POU4F1, PPIF, PPM1H, PPP1CA, PPP1R3C, PPP3CB, PRMT1, PRNP, PRPF4, PRR7, PSAT1, PTGIS, PTX3, RAB23, RAB25,
RAMP1, RANBP1, RBP1, RCAN1, RER1, RGS20, RGS4, RNH1, RPP38, S100A8, S100A9, S100P, SCRG1, SELENOT, SEPHS1, SERPINA3, SERPINB2, SFN, SFRP1, SH3GL3, SH3GLB2, SLC25A12, SLC39A4, SLC7A1, SMAGP,
SMC1A, SMC2, SMOX, SNAP25, SPIN1, SPINT2, SRC, STEAP1, TAGLN3, TCL1A, TDP1, TESC, TF, TFPI2, TJP2, TLK1, TNFAIP3, TPM4, TREM1, TSPAN5, TSPYL5, TUBB, TUBB2A, TUBB3, TUBB4B,
UAP1, UBAC1, UBE2G2, UBE2NL, UBE2S, UXS1, VLDLR, VRK1, VSNL1, WASHC4, WIF1, WNT5B, WSB2, YIF1A, YWHAH, YWHAZ, ZIC1, ZNF423, ZSCAN18, ZWILCH

Down-regulated or lower (246):
ABLIM3, ACKR3, ADGRF5, ADIRF, AHR, AKR1C1, AKR1C3, ALCAM, ANKRD10, ANOS1, APOLD1, AQP1, ARHGAP29, ARHGEF3, ARMCX6, ARNT2, ATMIN, BCAM, BHLHE41, BRD4, BTBD3, C1QB, C1RL, CADM1, CCL19,
CCL21, CCN3, CCNG2, CCR2, CD163, CD40, CD44, CD55, CD93, CDH5, CDH6, CDIPT, CDK19, CFB, CFH, CGA, CLEC2B, CLIC5, CLU, COL14A1, COL15A1, COL4A3, CPE, CSGALNACT1, CST6,
CTTN, CXCL10, CXCL13, CXCL14, CXCL9, CYP4B1, DAB2, DCPH1, DDX3Y, DEGS1, DNAJA3, DOCK9, DROSHA, EDNRB, EFNA1, EGFL6, EIF1AY, EPHB2, EPS8, EXOC7, EXT1, FABP4, FADD, FAM13A, FAM193A,
FBXL14, FCER1A, FGFR1, FGG, FGL2, FKBP4, GAB2, GABRE, GBP2, GIMAP6, GNAI1, GPNMB, GRK5, GUCY1A1, GUSB, HBP1, HCFC1R1, HEATR1, HECA, HMG20B, HMGCS1, HMGN3, HSD17B11, HSPA6, HSPG2,
HTATIP2, ICE1, IL18, INHBB, INPP4B, INPPL1, INSR, ITGA7, ITIH5, ITPRID2, JADE2, JCHAIN, KCTD3, KDM5D, KDR, LACTB2, LAMA4, LAMA5, LIMCH1, LSM5, MAF, MAGEA1, MAGEA12, MAGEA3, MAGEA4,
MAGEA6, MAP7, MCAM, MDFIC, MET, MID1, MMP2, MSLN, MT1E, MT1H, MT1X, MTUS1, MXRA5, MYOF, NAV2, NBR1, NDRG1, NEDD9, NID1, NNMT, NOTCH2, NPL, NPTX2, NR2F2, NR3C1,
NR4A2, NRIP1, NTRK2, OPN3, ORAI3, ORC1, PAIP1, PAN2, PAPSS2, PCSK5, PDE2A, PDGFD, PDGFRL, PDK4, PGRMC2, PIK3C2B, PIP, PLA1A, PLCB4, PLEKHM1, PLVAP, PLXNC1, PLXND1, PMP22, PON2,
PPFIA1, PPL, PTEN, PTGER4, PTH2R, RAB13, RAB29, RABEP2, RABGGTB, RAI2, RAPGEF5, RBM47, RBPMS, RET, RETREG2, RGS5, RNF128, RNF187, RUNX3, SAMSN1, SCGB2A2, SDHA, SEMA6A, SEPHS2, SERPING1,
SERTAD2, SETBP1, SFTPB, SGK1, SLC12A2, SLC27A2, SLC30A1, SLC33A1, SLC34A2, SLCO3A1, SNX1, SNX10, SP110, SRD5A1, SRGN, ST6GAL1, ST6GALNAC2, SWAP70, SYBU, SYNPO, TAP1, TENT4A, TFEC, TFPI, TGFBI,
TGM2, THBD, TIE1, TIMP1, TIMP3, TMEM176B, TPP1, TRAPPC3, TRIM5, TSC22D1, TSPAN12, UCP2, UGT2B4, UVRAG, VWF, WDR13, WDR26, WDR7, WDTC1, ZBTB20, ZMYND8

Gene list: Telmisartan
